# CPC018 MCF7 6H-cycloheximide-10.0

Organism: Homo sapiens
Source: Enrichr library LINCS L1000 Chem Pert
Set type: genes differentially expressed after treatment with a drug or compound
Resource: https://clue.io/

Up-regulated or higher (129):
ABCF1 ABLIM1 ADAMTS7 ADCYAP1 ADRA1A AKR7A2 AMDHD2 APBA1 APLNR APLP1 ARFRP1 ARG2 ARHGAP33 ARID5B ARIH2 ASGR2 ATP2A3 ATP2B2 ATPAF2 ATRX ATXN10 ATXN2L BAG4 BAP1 BAZ2A
BCAR3 BTN2A2 C1orf116 C6orf62 CA4 CACNA1G CALU CARMIL1 CCND2 CD27 CDC14B CDC20 CEP104 CFH CLCNKB COL2A1 COPZ2 CRELD2 CSGALNACT2 CYB561 CYP1A2 DHRS7 DIPK2B DLEC1 DMP1
DNAH3 DPM2 DSC3 DYRK1B DYRK2 EDA2R EHD1 EI24 ELAC2 ELF5 ELK4 FAM174C FAM234B FGF5 FGF6 FOSL1 FOXE3 FOXF1 G6PC2 GALNS GAR1 GARRE1 H2AZ2 H2BC21 H2BC4
HBB HDAC6 HNF4A HNRNPF HOMER2 HTR5A IFNA2 IL16 INKA2 IQGAP1 IRF5 ITGA2B KLC2 KLHDC8A KLHL21 LIMCH1 NCOA3 NMT1 NOX4 NPEPL1 NPR2 NUDT7 ODR4 OXSR1 P4HA2
PACSIN2 PEX1 PGM5 PLXDC1 PLXNA1 PMVK PNP POLR1C PPP1CC PTPRF PWP1 RAB5A RAD50 RAP2A RASSF8 REEP4 RPA1 RREB1 SMNDC1 SOX11 SPAG7 SPEN SYK SZRD1 TAF1A
TRIM13 VAPB WNT7A WSB2

Down-regulated or lower (124):
BFSP2, DICER1, H2BC8, CDC23, IQGAP1, CPOX, CD7, CYREN, NET1, RFC2, ATP6V0C, ZNF586, ZNHIT6, ARPC2, DOCK6, CDC42, OAZ2, CENPC, BRD3OS, CCL17, OGT, BIRC3, ZNF783, MAPK14, IGFBP3,
CDHR1, TMEM258, DAPK1, LAGE3, HSPH1, KXD1, ETHE1, EIF2S2, DBP, ZPBP, BMP1, ZNF787, GNRHR, TUBB6, LIG1, ETAA1, CASK, AAGAB, FOXO4, NOTCH1, ATP6V1G1, IGHM, PSMC6, C5, JMJD7,
CD320, HSD17B12, ZNF79, CDK1, PAK6, SUGCT, ZNF355P, ERN1, HSD17B10, EML3, CYP2W1, MELK, AATF, FBXO5, INF2, NR3C2, CFLAR, ABHD2, ACP1, CRY2, CASP10, NPR1, ASGR1, CTSD, XK,
ZNHIT2, REX1BD, NT5DC2, PDHX, ZSCAN12, CRYBB1, ASAH1, ADD3, NR3C1, FAM182B, CD55, FASTKD1, DHRS2, PLPP1, ITGB8, GABRR2, TSEN2, LINC00574, LYN, AGRN, PNLIPRP1, FEZ2, CCDC30, ZYX, PIGF,
HHEX, DCAF16, CYP2R1, LASP1, SLC27A3, CEP135, ATP2A3, GPER1, IL17RB, HSP90B1, KCNK15, GRM1, CXCR1, ECHDC2, HOXD10, HFE, KDR, CRK, ZNHIT3, ITGA2, LILRB3, CUL3, GJD2, FUT1
